# BRD-K53547009

Organism: Homo sapiens
Source: Harmonizome dataset LINCS L1000 CMAP Chemical Perturbation Consensus Signatures
Set type: small molecule perturbation
Association: gene-small molecule associations by differential expression of gene following small molecule perturbation
Measurement: gene expression by L1000 assay

Increased expression (218):
RABAC1, PCYOX1L, UBE2L6, FLT3LG, NPR2, PDGFRB, PSMB9, PDZRN3, RECK, IL15, ECH1, FBLN1, SERPING1, CDC42EP4, PLEKHF1, LMCD1, OSR2, ARAP1, SPG11, LGALS3BP, MARK4, MPZL1, METTL25B, SMARCC2, RSF1,
ARL4D, LRP4, CTSF, IFT140, SSBP2, ASAP3, RUNX1T1, PAFAH1B3, UBXN1, SLC12A8, S100A4, VPS13B, GLI3, TM9SF4, PSME1, DPEP3, BAZ2A, IL26, COL16A1, DYNC2H1, CDKN2A, P3H1, VGLL3, KCNK15, DCN,
PFKM, PSMB8, ATP6V0E1, ROR1, MAVS, GBP2, MBOAT2, PER3, ITPR2, HMGCL, PCOLCE, CAVIN3, GLT8D1, GALT, C1QTNF3, IFI35, KIF1C, SEMA3D, CD226, SMAD6, LDB1, IGSF3, ZNF415, LOXL1, IDH1,
CARS2, RRAS2, SKIC3, PTGER2, COLEC12, HTRA2, CLIP3, C14orf93, AAMDC, SOX15, LRFN3, SPON2, BCAT2, ZMYM3, HEG1, TCEAL4, SLC44A4, BBS1, CLNS1A, ANKZF1, C3orf18, RAI2, PLPPR4, AMDHD2, CTSL,
NELFE, SERPINB6, TAX1BP3, BCL9, ARL6IP5, DCUN1D2, PLAAT4, ADAMTS5, SIDT2, MSRB2, SMARCAL1, HSD17B4, ADGRG1, FHOD3, GDF11, MAP4, FAM168A, ADRA2C, WNT2B, SSPN, NID1, VCAN, ETFB, SST, ATP2B4,
MAD1L1, ZNF334, LRBA, TRPV2, AEBP1, SOX12, DVL2, POPDC3, APEH, CCDC28B, LUM, MICU1, LRP1, MAP4K2, HLTF, WIZ, N4BP1, NPAS3, HCP5, CUEDC2, PLXNC1, COL7A1, RPS2, RARRES2, ZNF217,
MED12, PPP2R2B, RTP4, RPA1, NBR1, SIX1, SPON1, DAG1, LMO7, IFI30, LAMA4, NBL1, RAD21L1, SLC16A5, APOA4, TMEM74B, BHLHE41, MVP, IRF1, MEA1, ATXN1, CEP162, PGLS, TNNT1, FOXO4,
FAM50A, EXOC6B, PIAS3, TENM4, SRPX, TMPRSS15, PTPRG, SGCG, FOSL2, BBS4, GNAT1, HDAC9, CRYBG2, GLT8D2, TTLL5, ORMDL2, ERCC5, RAB5B, TEAD3, DYRK2, IK, PRCP, DNPEP, AP1G2, PNPLA6,
MYO3A, SMARCA4, PAOX, RBCK1, DCTN2, EXTL3, CTSA, RSAD1, ARHGAP28, P3H4, C1R, RASSF9, PCDH1, PBX2P1, CLEC2D, ZHX3, RASL12, TMPRSS2

Decreased expression (300):
MSRA, ADGRA3, HAO2, RPIA, ADAT1, MCTP1, DEFA4, MS4A3, LGMN, PTRH2, PRG2, BPI, CRYAA, MAK16, SLC12A3, YRDC, CAMP, PROZ, DDAH1, TGFA, UBA5, MTPAP, RNF138, NEUROD6, NPHS2,
DDX18, GPR52, PGLYRP1, DGCR5, CEACAM8, KRTAP5-8, FCGRT, GPRC5D, SLC22A6, GPR50, RGS6, SLC5A2, AMD1, SLC27A2, CNTN2, RNASE3, HHEX, ARPC5L, SLC2A9, HOXA5, URB2, SRSF6, MAPK10, ALDH8A1, NUFIP1,
SUB1, ZNF507, PARM1, TNFSF18, KRT38, PAH, SFPQ, SPIN2A, NIP7, RHPN1-AS1, TEX10, ZNF215, PSMD7, MPO, HPD, ENOSF1, POLE3, PUM3, PTP4A1, GRIN2C, ANKRD34C, CYP4A11, SLC7A2, AKIRIN1, CLC,
USPL1, DDX21, ODC1, MMP8, ATP2B3, FBXO5, ORM1, FBP1, SLC22A2, PTPRO, BMP8A, OPRK1, ELANE, GBA3, GPR12, RNASE2, EIF2S1, MIS12, PCDHB1, AAK1, ETV1, GRIN1, NOL11, PTPRB, TIMM17A,
ODR4, HOXA4, KPNA6, ACSM5, GPD1, TXLNG, GABRD, PHLPP2, RNF185, SLCO4A1, KCTD20, DENND2D, AP1AR, KPNA1, KIF15, GPHN, COA7, GALR3, SPINT3, SERPINB10, EPX, CCNP, RNF208, SLC30A3, APOL5,
QTRT2, LONRF3, GRIN2B, GRM2, BHMT, NPAP1, RBM25, OR7C2, EMC8, SHTN1, SPRING1, DIPK2B, SAA4, CA5A, SCAMP5, CD163, F3, CNGA1, PRKCE, TRPM6, GTPBP4, CACNA1H, KRT9, ADRB3, GRPEL1,
NOC3L, DHDDS, FGF1, PAXBP1, HAT1, BMX, MAN1A2, ABCE1, XPNPEP3, SNX29, TIMM8A, DDIT3, NHLH1, PNO1, UTP3, KCNA2, GRIN2A, AZU1, ADSS2, SLC17A7, PPP1R12B, TRMT2B, KIF5A, ICOSLG, TMEM183A,
LZTFL1, CADM3-AS1, ENTR1, G3BP2, BTBD1, CCT8, SLC5A4, RRM2, SLC25A37, ITIH2, IFNA17, DCP1A, SMURF2, NEUROD2, TNFRSF10D, SIRPB1, GNL3, OLA1, CUBN, DNAJA4, ADORA3, ZP2, TRA2A, ISG20L2, TEX13B,
DCHS2, FANCC, PMFBP1, NEURL1, RETN, SLC66A2, NUP58, CD5L, CNR2, CCDC59, SNRPA1, FPR3, PPFIA2, AGPAT5, LARS1, TMEM33, MCHR1, CADPS2, ZER1, PRG3, TFB2M, UMOD, ADAMTS13, NTSR1, ADAM20,
FZD8, CBFB, CTSG, CCDC15, GSPT1, CCNJ, FJX1, NOP16, CACYBP, SPRY4, UBE2G2, MT4, PLOD2, USP14, MPHOSPH8, SHBG, ART4, TRAF6, TACC1, CDC27, CPNE6, YWHAH-AS1, KPNA2, CC2D2B, HIRA,
POLR2D, PRPS1, LUZP4, ZC3H7B, RPS6KB1, PPFIA4, TM6SF1, LHX3, SNU13, CLN8, LINC01587, NCF4, SLC16A6, GTF3C4, CYP4F2, FICD, E2F6, CD83, SATB2, AJAP1, ERI2, INPP5J, YTHDF2, KCNN1, CEP170,
RIPK1, PAX1, MC5R, SERPINB8, SNORA21, ANGPT4, SV2B, RDH14, CDC6, KIAA1549L, UCHL5, PTH1R, ASIP, PRAMEF10, DNAJC7, TPSG1, OR52A1, PDE3B, DPY19L1P1, AQP2, MTHFD2L, ENSA, RAB35, BAG5, KCNMB1
